# GSK-2636771

Organism: Homo sapiens
Source: Enrichr library LINCS L1000 Chem Pert Consensus Sigs
Set type: genes differentially expressed after treatment with a drug or compound
Resource: https://maayanlab.cloud/sigcom-lincs/#/Download

Up-regulated or higher (244):
ACP5, MYB, MAGEA12, ABAT, CXCL8, S100P, NUDT21, CD69, NR3C1, GMDS, MYO5C, CCL5, RADX, IL2RG, APOBEC3G, TMEM135, TSPAN8, IPO7, SIGIRR, PSMD10, COL6A3, EMP1, GLUL, SLC27A2, AGR2,
TSPAN7, ALDH1A2, MOCS2, TFPI, TRAM1, RAMP1, BNC2, ITGBL1, HLA-DRA, B3GNT2, ADAM10, NPM1, RBM47, IL13RA2, BAALC, RNF130, CD3E, TOX, RHOB, NSA2, DPH5, SIRT3, APOC1, CAPRIN1, MCOLN1,
LRBA, NUDT4, SPINK2, SCN3A, GYPC, RMND1, PRKCQ, CXCL2, CSTA, ABCG2, ADPRM, HIPK3, SATB2, SMAGP, LGALS3, RPS5, MPP1, FGFR3, ASCL1, IQGAP2, GATA4, AQP4, TLE4, CCL18, CRIPT,
PHLDA1, RANBP9, ANKRA2, TGFBR2, DLK1, CLDN7, KRT19, LGR5, RBBP4, TDRD3, UQCRH, SERINC5, UGT2B28, FAXDC2, FAR2, SOBP, SFTPA2, CRYBG1, EPCAM, ITGAE, LRRC17, DIRAS3, CEACAM6, SPP1, ALDH5A1,
CARHSP1, FBP1, IGFBP5, CEACAM5, ALCAM, CHEK1, SLC4A4, ID4, LCN2, B4GALT6, IGFBP2, TRPV2, ARPC5, GTPBP8, PCTP, CAMK2N1, SERPINB2, BCL11B, GATM, SERPINB6, PLSCR4, SCAMP1, KLF2, RPS26, NRN1,
ATP1A1, POLG2, AMACR, AQP1, SRPX, SLA, ANPEP, HOPX, TREM1, GZMH, ALDH1A1, PON3, ADD3, ABCC5, RPL14, NR2F2, DLST, SLC38A6, CDC42, E2F2, WT1, FUCA1, ZNF277, ATP8A1, HMGCS2,
LEF1, DHRS2, TNFAIP3, RPS6KA3, KRCC1, GNA13, AKR1A1, ETNK1, MGST3, LDB2, CD52, CDH2, STEAP1, LETMD1, NFATC4, HS3ST2, SAXO6, ACP1, COX6B1, SERPINA3, SORL1, ERAP2, ELF3, TRH, MALL,
FERMT1, RAC2, DAZAP2, GZMB, FEZ1, ERGIC3, LPIN1, FABP7, SLC15A2, NUDT11, CXCL3, NDP, LILRA2, IGLL1, MUC5B, TSPAN13, RARRES1, NID2, CAND1, HOXC6, CSTB, CXCL12, UCHL1, SELL, SPARC,
CD99, SRSF1, GLDC, DLD, HTR2B, ACOX2, ELP5, GLIPR1, IARS2, FXYD5, NRGN, DNM1L, TLR4, PRKCH, FN1, MMP12, DNTT, DHRS9, BTK, TMPRSS11E, PELI2, FXYD3, PEG3, LTF, SMYD2,
QPCT, ECI2, CCNF, LTA4H, ISLR, MGP, CRYL1, S100A10, TARP, RASGRP1, CCNG1, PFDN5, UQCRC2, STAR, ACSM3, CLEC11A, IGBP1, ACTA2, DET1

Down-regulated or lower (245):
CXCL11, ATP2A2, CLGN, ADRM1, RTN2, ISG15, IFIT1, ARG2, ISG20, PLXNB2, IFIT3, FBN2, CLU, SERPINE1, BASP1, CSRP2, CD40, ZBED1, IFRD1, AZGP1, NFE2L1, CDKN1C, FRZB, CAMK1, KCNK3,
PXDC1, ANGPTL2, DEGS1, SEZ6L2, GNAS, TMSB15A, SLC30A1, TMEM45A, MMP10, ANOS1, ST6GALNAC5, PEA15, PFKL, SLC38A1, TNFRSF10B, PLIN1, PYCARD, NVL, TLN1, KLHL21, TBC1D9, CUL1, PLXNC1, SCGB2A1, TPD52,
NPTX1, MX1, FBXL12, G0S2, HOMER3, KRT14, DNMT3B, KRT17, PLPP2, ZNF395, GBP1, BTG3, TUBA4A, PID1, OSBPL3, TIMM22, IL11, SOWAHC, PDE2A, EPB41L3, ACTC1, PRDX2, FGL2, TMEM158, SPRY4,
LYPD3, SAMD4A, CXCL9, VOPP1, ACOT9, ARNT2, REEP1, SLCO3A1, ARHGEF4, CARD10, SLC29A1, LOX, SPOCK1, CXCL10, ABCA2, CFB, PTPRC, IFITM3, PDLIM4, RGCC, TNC, CBX1, TACC2, L1CAM, FGFR2,
FADS3, S100A2, CAV2, SHC1, TAP1, LIMCH1, LY6E, GABRE, RAI2, TNNT1, FZD10, TNFAIP6, NAV2, CAMSAP2, PRSS8, SOCS2, INHBB, SST, IL15RA, PELO, FOXF1, ASPH, DOCK9, TNFRSF21, SUPV3L1,
NPTX2, SLC20A1, EGLN3, MBOAT7, P3H2, PIP, GREM1, IGFBP3, HSPB8, HK2, CDR2L, KLK5, NEFH, KCNH2, PELI1, MT1M, FUT1, ETS2, PLOD2, ARHGEF12, CCDC86, FOXF2, BMPR1A, F3, FZD2,
PDZD2, ADM, FJX1, LITAF, PPP1R2, MAP7, RND3, METTL5, TRIM29, SLC39A14, RASIP1, CELSR1, RRBP1, CCR2, TMPRSS3, FKBP4, LAP3, ENOPH1, KLK7, IGF1, SLCO4A1, PFKFB3, PPL, MMP1, IGF2BP3,
DEFB1, SLC2A1, AQP3, STXBP6, NXN, AHNAK2, PERP, BAG1, DSE, NES, MTCL1, SCGB1D2, CUTA, GPX3, CPE, RARRES2, EXT1, MMP2, MEST, NOS3, VASH1, RAB8A, CHST2, CDCP1, TUFT1,
LSM5, SCGB2A2, PLK2, CTSV, SOX9, AKAP8L, LAMA5, NNMT, RTN1, SIK1, CCL19, CXADR, ADIPOQ, OSBPL10, COL15A1, SEMA3F, PTP4A3, TGFBI, HSPA4, KRT23, SERPING1, STC1, VEGFA, ACSL1, KCTD14,
UCP2, FAM13A, RCAN2, TIMP1, DST, IDO1, CXCL14, KANK1, ACKR3, SDC3, GRIA2, TENT4A, GADD45A, CAVIN3, CFH, CD36, LPAR1, LOXL2, CXCL13, HAT1
